Organism: Homo sapiens
Source: Enrichr library TF-LOF Expression from GEO (part 1 of 3)
Set type: genes differentially expressed after knockdown, knockout, mutation or overexpression of the named gene
Resource: http://www.ncbi.nlm.nih.gov/geo/

Up-regulated or higher (7507):
1557077_A_AT, 1557193_AT, 1557505_A_AT, 1557751_AT, 1558600_A_AT, 1559035_A_AT, 1562416_AT, 1564129_A_AT, 1565558_AT, 1565566_A_AT, 1565862_A_AT, 1568883_AT, 1570588_AT, 207470_AT, 207730_X_AT, 207737_AT, 207758_AT, 210230_AT, 214964_AT, 216342_X_AT, 216380_X_AT, 216565_X_AT, 216584_AT, 216650_AT, 217256_X_AT,
217313_AT, 217406_AT, 217544_AT, 217586_X_AT, 217604_AT, 217622_AT, 217625_X_AT, 219054_AT, 219721_AT, 220436_AT, 220458_AT, 220467_AT, 220533_AT, 220572_AT, 220702_AT, 220715_AT, 220905_AT, 220969_S_AT, 221071_AT, 221159_AT, 221179_AT, 221589_S_AT, 221648_S_AT, 221852_AT, 221963_X_AT,
222339_X_AT, 224438_AT, 224989_AT, 227501_AT, 227907_AT, 228180_AT, 228740_AT, 229011_AT, 229066_AT, 229206_AT, 229255_X_AT, 229351_AT, 229434_AT, 229549_AT, 229558_AT, 229607_AT, 229710_AT, 229859_AT, 229924_S_AT, 229952_AT, 230097_AT, 230423_AT, 230655_AT, 230657_AT, 230663_AT,
230742_AT, 230843_AT, 231199_AT, 231655_X_AT, 232150_AT, 232627_AT, 234468_AT, 235053_AT, 235123_AT, 235378_AT, 235399_AT, 235459_AT, 235493_AT, 235629_AT, 235662_AT, 235716_AT, 235788_AT, 235985_AT, 236062_AT, 236322_AT, 236625_AT, 236708_AT, 236829_AT, 236873_AT, 236883_AT,
236921_AT, 236969_AT, 236974_AT, 237097_AT, 237104_AT, 237114_AT, 237391_AT, 237624_AT, 238133_AT, 238135_AT, 238299_AT, 238933_AT, 239091_AT, 239228_AT, 239496_AT, 239600_AT, 239649_AT, 239692_AT, 239752_AT, 239780_AT, 239795_AT, 239851_AT, 239868_AT, 239892_AT, 240016_AT,
240128_AT, 240165_AT, 240170_AT, 240234_AT, 240240_AT, 240314_AT, 240364_AT, 240451_AT, 240529_AT, 240549_AT, 240695_AT, 240733_AT, 240789_AT, 240839_AT, 240906_AT, 240971_X_AT, 240991_AT, 241036_AT, 241400_AT, 241448_AT, 241639_AT, 241686_X_AT, 241702_AT, 241737_X_AT, 241788_X_AT,
241798_AT, 241824_AT, 241845_AT, 241863_X_AT, 241873_AT, 241906_AT, 241913_AT, 241993_X_AT, 242024_AT, 242066_AT, 242113_AT, 242115_AT, 242161_AT, 242188_AT, 242236_AT, 242241_X_AT, 242245_AT, 242300_AT, 242311_X_AT, 242357_X_AT, 242374_AT, 242390_AT, 242420_AT, 242434_AT, 242440_AT,
242449_AT, 242453_AT, 242506_AT, 242509_AT, 242531_AT, 242593_AT, 242609_X_AT, 242673_AT, 242739_AT, 242742_AT, 242749_AT, 242751_AT, 242787_AT, 242797_X_AT, 242802_X_AT, 242805_AT, 242836_AT, 242890_AT, 242926_AT, 243037_AT, 243064_AT, 243305_AT, 243405_AT, 243473_AT, 243519_AT,
243593_S_AT, 243640_X_AT, 243745_AT, 243910_X_AT, 243931_AT, 243966_AT, 244022_AT, 244040_AT, 244078_AT, 244086_AT, 244263_AT, 244312_AT, 244382_AT, 244486_AT, 244550_AT, 244648_AT, 244674_AT, 244753_AT, 244756_AT, 244778_X_AT, 244802_AT, 244813_AT, 78047_S_AT, A2M, AA001543,
AA001615, AA002064, AA004300, AA021559, AA031303, AA046241, AA047225, AA053875, AA057437, AA069425, AA079839, AA085906, AA088388, AA133285, AA137038, AA151917, AA156240, AA156720, AA167270, AA167563, AA195485, AA223204, AA223929, AA227879, AA279691,
AA331548, AA340499, AA401733, AA417078, AA424567, AA430150, AA453791, AA470761, AA477687, AA478537, AA480392, AA489100, AA496799, AA502384, AA502999, AA504346, AA514237, AA521136, AA523939, AA526970, AA553477, AA554945, AA565051, AA565509, AA572726,
AA573826, AA588092, AA594718, AA598661, AA605090, AA608834, AA618295, AA621980, AA630955, AA631103, AA632758, AA648502, AA648506, AA651631, AA670271, AA678006, AA682674, AA693937, AA699346, AA699443, AA701507, AA702930, AA703310, AA706790, AA713522,
AA724992, AA725362, AA740675, AA741074, AA743122, AA747287, AA760738, AA765480, AA765786, AA766704, AA768919, AA770235, AA776723, AA807545, AA811257, AA811452, AA814006, AA824321, AA825563, AA826039, AA826176, AA830590, AA833813, AA833902, AA846096,
AA861608, AA863112, AA907029, AA913146, AA921841, AA927670, AA928257, AA928542, AAGAB, AAMDC, AANAT, AARS2, AARSD1, AASDHPPT, AASS, ABAT, ABCA1, ABCA3, ABCA7, ABCB6, ABCB8, ABCB9, ABCC1, ABCC10, ABCC3,
ABCC4, ABCC5, ABCC6, ABCD1, ABCD3, ABCG1, ABHD12, ABHD14B, ABHD16A, ABHD17A, ABHD2, ABHD8, ABI1, ABI2, ABLIM1, ABLIM3, ABR, ABRACL, ABRAXAS1, ABRAXAS2, ABTB2, ABTB3, ACAA1, ACAD10, ACADM,
ACADSB, ACBD5, ACBD6, ACER3, ACKR3, ACLY, ACO2, ACOT13, ACOT9, ACOX1, ACOX2, ACP3, ACP4, ACSF2, ACSL3, ACSL5, ACSL6, ACSS3, ACTB, ACTMAP, ACTN1, ACTN4, ACTR10, ACTR2, ACTR3,
ACTR3B, ACTR6, ACTR8, ACVR1B, ACVR2A, ACVR2B, ADAM10, ADAM12, ADAM17, ADAM19, ADAM1A, ADAM21, ADAM23, ADAM28, ADAM9, ADAMTS12, ADAMTS15, ADAMTS5, ADAMTS9, ADAMTSL1, ADAMTSL4, ADARB2, ADCK1, ADCY2, ADCY3,
ADCY6, ADCY9, ADD1, ADD3, ADGRB1, ADGRB2, ADGRE1, ADGRE5, ADGRF4, ADGRG1, ADGRG2, ADGRL1, ADGRL3, ADGRV1, ADH5, ADI1, ADIPOR1, ADM, ADO, ADORA1, ADORA2B, ADPGK, ADPRM, ADRB2, AEBP2,
AF009316, AF052168, AF070575, AF070579, AF070620, AF070647, AF075098, AF078844, AF083121, AF085825, AF085859, AF085923, AF085937, AF085949, AF085978, AF086073, AF086137, AF086225, AF086232, AF086242, AF090944, AF113675, AF116638, AF119847, AF119872,
AF130074, AF132206, AF143866, AF202635, AF222691, AF233648, AF289567, AF289576, AF339820, AF372624, AFF1, AFF4, AFG3L2, AGAP10P, AGAP3, AGAP4, AGBL5, AGGF1, AGL, AGO2, AGO3, AGO4, AGPAT1, AGPAT3, AGPAT4-IT1,
AGPAT5, AGPS, AGRN, AHCYL1, AHCYL2, AHI1, AHNAK, AHSA2P, AI001880, AI018256, AI018561, AI021902, AI027959, AI034061, AI038071, AI040305, AI064690, AI074467, AI075039, AI076172, AI076834, AI078180, AI088099, AI123399, AI123939,
AI139993, AI142126, AI148006, AI149678, AI149880, AI150518, AI174988, AI184581, AI190616, AI208857, AI217028, AI218142, AI220134, AI221207, AI222435, AI252004, AI264135, AI267476, AI277883, AI280328, AI285970, AI298297, AI307760, AI332476, AI332638,
AI341258, AI355441, AI356405, AI360167, AI361034, AI363185, AI370381, AI371550, AI372850, AI373107, AI380514, AI401535, AI435163, AI435399, AI435586, AI446064, AI452516, AI458998, AI467945, AI475033, AI475680, AI492822, AI494291, AI498207, AI535736,
AI536637, AI539426, AI560305, AI569482, AI590207, AI611074, AI623184, AI633559, AI638151, AI652451, AI652647, AI652703, AI652864, AI653240, AI656728, AI668706, AI672356, AI674059, AI674679, AI681558, AI682088, AI684439, AI686890, AI690099, AI692499,
AI692624, AI693516, AI695695, AI701591, AI732133, AI732568, AI732969, AI733484, AI733592, AI734111, AI741597, AI742383, AI743452, AI743880, AI754928, AI760298, AI760366, AI760942, AI762077, AI769673, AI791138, AI797678, AI798118, AI798680, AI801666,
AI801975, AI803010, AI806781, AI807404, AI810266, AI810632, AI810669, AI810764, AI814053, AI820802, AI821399, AI821726, AI821780, AI825068, AI827550, AI828075, AI829569, AI829721, AI831470, AI857429, AI859031, AI869296, AI870617, AI871160, AI887749,
AI906424, AI912194, AI917494, AI927957, AI936034, AI949690, AI949772, AI953395, AI969868, AI972661, AI978754, AI984541, AI990122, AI990178, AIDA, AIF1L, AIG1, AIM2, AIMP1, AJ011601, AJ012680, AJ275371, AJUBA, AK000106, AK000141,
AK000417, AK000777, AK000839, AK000850, AK001092, AK001127, AK021423, AK021556, AK021675, AK021804, AK021807, AK021983, AK022040, AK022065, AK022083, AK022136, AK022170, AK022308, AK022350, AK022804, AK022980, AK023427, AK023629, AK023774, AK023816,
AK023839, AK023865, AK024142, AK024185, AK024187, AK024255, AK024517, AK024543, AK024680, AK024681, AK024800, AK024805, AK024860, AK024881, AK024921, AK024928, AK024952, AK024995, AK025030, AK025037, AK025081, AK025089, AK025101, AK025105, AK025182,
AK025193, AK025238, AK025276, AK025295, AK025317, AK025359, AK025360, AK025759, AK025975, AK026429, AK026679, AK026743, AK026764, AK026905, AK026914, AK027041, AK027107, AK027174, AK027199, AK056419, AK093362, AK094652, AK094662, AK096029, AK097593,
AK098724, AK1, AK2, AK3, AKAP1, AKAP12, AKAP13, AKAP4, AKAP8L, AKAP9, AKIRIN1, AKR1C3, AKR7A2, AKT2, AKT3, AL036662, AL038191, AL040360, AL041745, AL046412, AL047879, AL049233, AL049252, AL049268, AL049314,
AL049337, AL049434, AL049443, AL049987, AL050032, AL050106, AL050136, AL079909, AL080086, AL080112, AL080180, AL109698, AL110175, AL117447, AL117451, AL117546, AL117598, AL133082, AL136790, AL137309, AL137429, AL137575, AL137645, AL162045, AL353946,
AL359567, AL359605, AL365407, AL389956, AL559202, AL563613, AL566294, AL567118, AL713694, AL831831, AL831906, AL832142, AL832406, AL832549, AL832672, AL832696, AL833022, AL833045, AL833114, AL833239, AL833266, AL833307, AL833402, AL833462, ALAD,
ALAS1, ALCAM, ALDH1B1, ALDH1L2, ALDH3A2, ALDH4A1, ALDH5A1, ALDH6A1, ALDH7A1, ALDOB, ALG1, ALG3, ALG5, ALG6, ALG8, ALG9, ALKBH3-AS1, ALKBH5, ALMS1, ALOX12B, ALPK1, ALPK2, ALS2, ALYREF, AMDHD1,
AMER2, AMFR, AMIGO2, AMOTL1, AMPD3, AMPH, AMZ2, ANAPC13, ANAPC16, ANAPC5, ANGPTL2, ANK3, ANKEF1, ANKHD1-EIF4EBP3, ANKLE2, ANKRA2, ANKRD10, ANKRD11, ANKRD12, ANKRD13A, ANKRD13B, ANKRD13C, ANKRD13C-DT, ANKRD13D, ANKRD20A13P,
ANKRD28, ANKRD29, ANKRD33B, ANKRD36B, ANKRD45, ANKRD50, ANKRD6, ANO10, ANO4, ANO5, ANP32A, ANPEP, ANTKMT, ANTXR1, ANTXR2, ANXA2P2, ANXA4, ANXA6, ANXA7, AOAH, AOC1, AOPEP, AOX1, AP1AR, AP1G1,
AP1S1, AP2A1, AP2A2, AP2B1, AP2S1, AP3S2, AP4S1, AP5M1, APAF1, APBA1, APBB2, APCDD1L, APEH, APIP, APLP2, APMAP, APOBEC3B, APOBEC3C, APOBEC3F, APOBEC3G, APOE, APOL1, APOLD1, APOM, APOOL,
APP, APPBP2, APTX, AQP3, AQR, ARAP2, ARB2A, AREG, AREL1, ARF1, ARF3, ARF4, ARFGAP1, ARFGAP3, ARFIP1, ARFRP1, ARG2, ARHGAP1, ARHGAP11A, ARHGAP12, ARHGAP18, ARHGAP29, ARHGAP31, ARHGAP32, ARHGAP35,
ARHGAP5, ARHGDIA, ARHGEF11, ARHGEF12, ARHGEF26, ARHGEF3, ARHGEF40, ARHGEF7, ARID1A, ARID2, ARID4A, ARID5B, ARK2N, ARL1, ARL14EP, ARL15, ARL3, ARL4A, ARL4C, ARL5A, ARL5B, ARL6IP1, ARL6IP4, ARL6IP5, ARL6IP6,
ARL8B, ARLN, ARMC7, ARMC8, ARMC9, ARMCX1, ARMCX2, ARMCX3, ARMCX5, ARMH1, ARMH3, ARNT, ARPC3, ARPP19, ARSB, ARSJ, ARSK, ASAP1, ASB3, ASB8, ASCC3, ASF1A, ASF1B, ASH1L, ASH2L,
ASIC2, ASNS, ASPH, ASPHD2, ASPM, ASPRV1, ASPSCR1, ASRGL1, ASS1, ASTN1, ASXL1, ASXL2, ATAD2B, ATAD3A, ATAD3C, ATAD5, ATE1, ATF1, ATF2, ATF3, ATF4, ATF6, ATF7, ATF7IP, ATG10,
ATG101, ATG12, ATG13, ATG16L1, ATG2B, ATG3, ATG4B, ATG5, ATG7, ATG9A, ATL1, ATMIN, ATOH8, ATOSA, ATOSB, ATP10D, ATP11B, ATP11C, ATP13A1, ATP13A2, ATP13A3, ATP1A1, ATP1B1, ATP1B3, ATP23,
ATP2A2, ATP2B1, ATP2B4, ATP2C1, ATP5F1A, ATP5F1C, ATP5F1D, ATP5F1E, ATP5IF1, ATP5MC2, ATP5MC3, ATP5MG, ATP5MJ, ATP5PB, ATP5PD, ATP5PF, ATP5PO, ATP6AP1, ATP6V0D1, ATP6V0E2, ATP6V1A, ATP6V1C1, ATP6V1D, ATP6V1F, ATP6V1H,
ATP8A1, ATP8A2, ATP8B2, ATP9A, ATPAF1, ATR, ATRAID, ATRN, ATRNL1, ATRX, ATXN1, ATXN10, ATXN3, ATXN7L3B, ATXN8OS, AU144005, AU144266, AU144406, AU145144, AU145203, AU145323, AU145361, AU145394, AU145431, AU145607,
AU146050, AU146764, AU146924, AU146945, AU146983, AU147115, AU147174, AU147192, AU147194, AU147591, AU147698, AU147830, AU147861, AU148090, AU148154, AU151342, AU151465, AU151522, AU153281, AU155030, AU156167, AU157438, AU157716, AU157881, AU158358,
AU158383, AU158643, AU159344, AUH, AUNIP, AURKAIP1, AURKB, AV649718, AV700930, AV702197, AV702506, AV705294, AV705803, AV707343, AV712413, AV722510, AV736334, AV736963, AV756026, AV761453, AV763524, AV764378, AVEN, AVL9, AW001186,
AW007014, AW014345, AW015426, AW015920, AW023610, AW024350, AW052186, AW057518, AW057520, AW069499, AW074143, AW080025, AW082329, AW084125, AW090199, AW104978, AW135003, AW135463, AW138247, AW138872, AW139413, AW139789, AW149422, AW168154, AW173166,
AW182675, AW182696, AW183655, AW195351, AW195589, AW195610, AW204620, AW205632, AW206099, AW206419, AW206953, AW207701, AW243272, AW243449, AW247145, AW268719, AW271106, AW272333, AW291485, AW291535, AW292765, AW293174, AW293315, AW293849, AW294215,
AW295338, AW296190, AW296295, AW296421, AW296451, AW298141, AW299775, AW300612, AW362945, AW367380, AW372457, AW376955, AW418842, AW449433, AW450033, AW450381, AW450549, AW450929, AW451634, AW451785, AW451999, AW452134, AW452970, AW467480, AW511271,
AW512988, AW518888, AW572853, AW582267, AW590062, AW590540, AW590853, AW592991, AW601184, AW612461, AW629304, AW664026, AW665279, AW771958, AW793677, AW802645, AW873614, AW874669, AW880875, AW953794, AW954199, AW960145, AW962413, AW962458, AW963634,
AW969652, AW969703, AW970944, AW972765, AW973078, AW973253, AW974077, AW974642, AW974657, AW974815, AW975021, AW975051, AW976631, AW978819, AW979182, AXIN2, AXL, AZGP1, AZI2, B2M, B3GALNT2, B3GALT6, B3GAT1, B3GNT1, B3GNT2,
B4GALT1, B4GALT3, B4GALT4, B4GALT5, B4GALT6, B4GALT7, BAALC, BABAM2, BACE1, BACE2, BACH1, BAD, BAG1, BAG2, BAG3, BAG5, BAHCC1, BAHD1, BAIAP2-DT, BAMBI, BANF1, BANK1, BARD1, BARX1, BAZ1A,
BBIP1, BBLN, BBS10, BBS12, BBS4, BBS9, BBX, BC005095, BC008052, BC008248, BC008637, BC010113, BC010121, BC013779, BC013914, BC014318, BC014363, BC015159, BC015216, BC015999, BC016375, BC017275, BC017470, BC017507, BC017920,
BC017991, BC017995, BC020562, BC021687, BC022234, BC022408, BC022568, BC022569, BC025331, BC027347, BC027847, BC027905, BC028845, BC029533, BC030741, BC031345, BC032017, BC032905, BC033124, BC033344, BC034024, BC035156, BC035661, BC035983, BC036209,
BC036321, BC036409, BC036606, BC036613, BC037848, BC037893, BC037944, BC038579, BC038778, BC040477, BC040647, BC041658, BC041836, BC042089, BC042993, BC043266, BC043289, BCAN, BCAP29, BCAP31, BCAR3, BCAS2, BCAS3, BCCIP, BCHE,
BCKDHA, BCKDHB, BCL10, BCL11A, BCL11B, BCL2L13, BCL2L2, BCL7A, BCL9L, BCLAF1, BCLAF3, BCO2, BCOR, BDH2, BDKRB1, BDKRB2, BDNF, BE048655, BE068893, BE143535, BE207755, BE328720, BE348270, BE348318, BE349858,
BE388027, BE408123, BE467916, BE503070, BE503981, BE535717, BE549780, BE551047, BE551146, BE552208, BE567130, BE620258, BE670797, BE671532, BE671727, BE674693, BE739287, BE787063, BE825318, BE843544, BE865517, BE883841, BE894306, BE897147, BE962709,
BEND5, BEND6, BEX1, BEX2, BEX4, BEX5, BF028225, BF038869, BF055144, BF055351, BF056273, BF056923, BF059284, BF061543, BF062694, BF106979, BF108778, BF109132, BF110534, BF110792, BF114768, BF115793, BF116042, BF125564, BF195312,
BF195340, BF197118, BF197694, BF197708, BF221850, BF223804, BF244402, BF358386, BF432941, BF433037, BF433065, BF433103, BF433975, BF434286, BF436101, BF438106, BF445031, BF445387, BF448300, BF507638, BF509184, BF509371, BF510602, BF510711, BF512254,
BF512491, BF512947, BF513346, BF513820, BF513944, BF514096, BF514098, BF514509, BF514585, BF514993, BF515158, BF515552, BF515595, BF515913, BF516583, BF591288, BF591615, BF592008, BF642798, BF674612, BF675806, BF676361, BF685182, BF691045, BF724558,
BF725383, BF752351, BF792954, BF801735, BF813144, BF841212, BF843343, BF939032, BF954306, BF961733, BF968097, BF969544, BF982920, BFAR, BG026159, BG054761, BG106093, BG109846, BG112263, BG170478, BG222258, BG232090, BG280919, BG285837, BG292040,
BG399778, BG403162, BG403361, BG434381, BG469257, BG533580, BG535378, BG541090, BG541677, BG547809, BG704082, BG709403, BG928538, BGN, BHLHE41, BI254450, BI463387, BI791845, BID, BIRC3, BIRC6, BIRC7, BKGD, BLCAP, BLM,
BLNK, BLOC1S1, BLOC1S4, BLOC1S5, BLOC1S6, BLTP3B, BLVRA, BLVRB, BM987612, BMAL2, BMP1, BMP2, BMP2K, BMPER, BMPR1B, BMPR2, BMS1P1, BNIP3, BNIP3L, BOC, BORCS7, BPGM, BPHL, BPIFB1, BPNT1,
BPNT2, BPTF, BQ002451, BQ024490, BQ219651, BRAP, BRCC3, BRD10, BRD3, BRD3OS, BRD4, BRMS1L, BROX, BSG, BSPRY, BST2, BTBD1, BTBD3, BTBD7, BTBD8, BTBD9, BTF3L4, BTG1, BTN2A1, BTN2A2,
BTN3A1, BTN3A3, BTRC, BU683708, BU928170, BU955063, BUB1B, BUB3, BUD23, BZW1, BZW2, C10orf90, C11orf21, C11orf24, C11orf58, C12orf57, C12orf75, C14069, C14640, C14898, C14orf119, C14orf132, C14orf180, C14ORF81, C14orf93,
C15240, C16orf46, C16orf54, C17orf58, C18965, C18orf32, C19orf48P, C1D, C1GALT1, C1GALT1C1, C1orf116, C1ORF134, C1orf162, C1orf198, C1orf226, C1orf35, C1orf53, C1orf54, C1orf56, C1QTNF12, C1QTNF3, C1QTNF5, C1RL, C1RL-AS1, C1S,
C2, C21orf91, C2CD2, C2CD3, C2CD5, C2orf42, C2orf68, C2orf76, C3, C3AR1, C3orf38, C3orf52, C3P1, C4orf46, C4orf54, C5, C5orf15, C5orf22, C5orf24, C6orf120, C6orf52, C8orf33, C9orf85, CA12, CA2,
CA3, CA311143, CA418310, CA442689, CA444630, CAAP1, CAB39, CABLES1, CACHD1, CACNA1H, CACTIN, CACYBP, CAD, CADM1, CADM2, CADPS2, CALB1, CALD1, CALHM2, CALHM5, CALM1, CALM2, CALR, CALU, CAMK2D,
CAMK2G, CAMK2N1, CAMKMT, CAMSAP1, CAMSAP2, CAMSAP3, CAMTA1, CAND1, CAND2, CANT1, CANX, CAP2, CAPG, CAPN1, CAPN13, CAPN15, CAPN2, CAPNS1, CAPNS2, CAPRIN1, CAPRIN2, CAPS2, CAPZA1, CAPZA2, CARD8-AS1,
CARF, CARINH, CARM1, CARMIL1, CARMN, CARNMT1, CASD1, CASK, CASP1, CASP10, CASP2, CASP6, CASP9, CAST, CASZ1, CAT, CAV1, CAVIN3, CBFA2T2, CBLB, CBLL1, CBLN2, CBS, CBX4, CBX5,
CBY1, CC2D1A, CC2D1B, CCDC107, CCDC110, CCDC117, CCDC126, CCDC136, CCDC137, CCDC15, CCDC152, CCDC159, CCDC169, CCDC177, CCDC18, CCDC181, CCDC183, CCDC197, CCDC25, CCDC28A, CCDC34, CCDC40, CCDC47, CCDC50, CCDC59,
CCDC6, CCDC69, CCDC71L, CCDC8, CCDC80, CCDC85A, CCDC88A, CCDC90B, CCDC91, CCDC92, CCDC9B, CCK, CCKAR, CCL19, CCL2, CCL26, CCN1, CCN2, CCN4, CCN6, CCNA2, CCNB1, CCNC, CCND1, CCND2,
CCND3, CCNDBP1, CCNE2, CCNG2, CCNH, CCNJ, CCNYL1, CCP110, CCPG1, CCR7, CCSER2, CCT5, CCT6A, CCZ1B, CD101, CD109, CD163L1, CD164, CD1D, CD200, CD24, CD244, CD274, CD276, CD2BP2,
CD302, CD33, CD44, CD46, CD47, CD53, CD55, CD58, CD59, CD70, CD81, CD82, CD83, CD84, CD9, CD99, CDADC1, CDC14B, CDC16, CDC25A, CDC25C, CDC26, CDC27, CDC34, CDC40,
CDC42EP3, CDC42EP5, CDC42SE1, CDC42SE2, CDC45, CDC50A, CDC5L, CDC6, CDC7, CDC73, CDCA4, CDCP1, CDH1, CDH10, CDH11, CDH12, CDH13, CDH2, CDH22, CDH3, CDH6, CDH8, CDHR3, CDIP1, CDIPTOSP,
CDK1, CDK12, CDK13, CDK14, CDK19, CDK2, CDK5RAP2, CDK5RAP3, CDK6, CDK7, CDK9, CDKL3, CDKN1B, CDKN1C, CDO1, CDR2, CDR2L, CDS1, CDS2, CDV3, CEACAM1, CEBPB, CEBPG, CECR9, CELF1,
CELSR1, CELSR3, CEMIP2, CENATAC, CENPB, CENPF, CENPV, CEP104, CEP126, CEP152, CEP20, CEP41, CEP43, CEP57, CEP63, CEP68, CEP70, CEP85, CEPT1, CERS2, CERS5, CERS6, CERT1, CES2, CETN2,
CETN3, CFAP20, CFAP263, CFAP298, CFAP300, CFAP36, CFAP68, CFAP95, CFAP97, CFD, CFDP1, CFHR1, CFL2, CFLAR, CFP, CGB7, CGGBP1, CGN, CHAF1A, CHCHD10, CHCHD4, CHCHD5, CHCHD7, CHD2, CHD4,
CHD5, CHD6, CHD7, CHD9, CHEK1, CHFR, CHI3L1, CHIC1, CHL1, CHM, CHMP1B, CHMP2A, CHMP2B, CHMP3, CHMP4A, CHMP4B, CHMP4C, CHMP5, CHN2, CHP1, CHPF2, CHPT1, CHRAC1, CHRM3, CHRNA3,
CHRNA9, CHRNB1, CHST10, CHST11, CHST12, CHST13, CHST15, CHST2, CHST3, CHST7, CHSY1, CHTOP, CHURC1, CIAPIN1, CIB2, CILK1, CIMAP1B, CINP, CIPC, CIRBP, CISD2, CIT, CKAP2, CKAP4, CKLF,
CKMT1A, CLASP1, CLASP2, CLASRP, CLCN3, CLCN4, CLCN5, CLCN7, CLDN1, CLDN11, CLDN16, CLDND1, CLEC4M, CLECL1, CLIC4, CLIC6, CLIP2, CLIP3, CLK4, CLMN, CLN3, CLN6, CLN8, CLNS1A, CLP1,
CLPTM1, CLPTM1L, CLPX, CLSPN, CLSTN1, CLSTN2, CLTA, CLTB, CLTC, CLTRN, CLU, CMAS, CMBL, CMC1, CMPK1, CMPK2, CMTM6, CMTM7, CNDP2, CNEP1R1, CNFN, CNIH3, CNIH4, CNKSR2, CNMD,
CNN1, CNN3, CNNM1, CNNM2, CNOT1, CNOT10, CNOT4, CNOT7, CNOT8, CNOT9, CNPY3, CNTN3, CNTN4, CNTNAP2, CNTROB, COA1, COA3, COA5, COA6, COCH, COG1, COG4, COG8, COL13A1, COL14A1,
COL16A1, COL18A1, COL1A1, COL1A2, COL21A1, COL27A1, COL3A1, COL4A1, COL4A2, COL4A3, COL4A4, COL4A5, COL5A1, COL5A2, COL5A3, COL6A1, COL6A2, COL6A3, COL7A1, COL8A1, COL9A3, COLEC12, COLGALT1, COMMD1, COMMD10,
COMMD2, COMMD3, COMMD4, COMMD5, COMMD6, COMMD8, COPA, COPB2, COPE, COPG2, COPS2, COPS4, COPS5, COPS7A, COPS8, COPS9, COQ10A, COQ3, COQ7, COQ9, CORO1B, COTL1, COX10, COX11, COX14,
COX15, COX17, COX19, COX20, COX4I1, COX5A, COX5B, COX7B, COX7B2, COX7C, COX8A, COXFA4, COXFA4L3, CPA4, CPAP, CPE, CPEB4, CPLANE1, CPLANE2, CPM, CPNE1, CPNE3, CPSF3, CPT1C, CPT2,
CPXM1, CPXM2, CR1L, CRABP1, CRACD, CRACDL, CRAT, CRBN, CRCP, CREB1, CREB3L1, CREB3L2, CREBBP, CREBRF, CREBZF, CREG1, CRELD2, CREM, CRHR1, CRIM1, CRIP1, CRIP2, CRIPAK, CRIPT, CRISPLD2,
CRK, CRKL, CRLF1, CRLF3, CRLS1, CRMP1, CRNKL1, CRTAP, CRX, CRYBB2P1, CRYBG1, CRYBG2, CRYGC, CRYGS, CRYL1, CRYZ, CRYZL1, CSE1L, CSF1, CSF2, CSGALNACT1, CSMD1, CSMD2, CSMD3, CSN3,
CSNK1A1, CSNK1D, CSNK1E, CSNK1G1, CSNK1G3, CSNK2A1, CSPG4, CSPP1, CSRNP3, CSRP1, CSRP2, CSTA, CSTB, CSTF1, CSTF2T, CSTPP1, CT47A1, CTAGE1, CTBP1, CTBP2, CTBS, CTC1, CTCF, CTDSP1, CTDSP2,
CTH, CTHRC1, CTNNA1, CTNNB1, CTNND2, CTNS, CTPS1, CTPS2, CTR9, CTRB2, CTSA, CTSB, CTSC, CTSD, CTSH, CTSL, CTSO, CTSS, CTSV, CTTN, CTTNBP2NL, CTU2, CUEDC2, CUL2, CUL4B,
CUL5, CUL9, CUTC, CUX2, CWC27, CWF19L1, CWF19L2, CX3CL1, CXADR, CXCL1, CXCL14, CXCL2, CXCL3, CXCL8, CXCR4, CXXC4, CXXC5, CYB561, CYB561A3, CYB5B, CYBRD1, CYC1, CYCS, CYLC1, CYP11A1

Gene list: pcgf2 17452456 medulloblastoma lof human gpl570 gds2724
Study: GDS2724
